Set: Irf4 Exercise Ptg Glycogen GSE140633 1
Species: Mus musculus
Database: Enrichr library RNAseq Automatic GEO Signatures Mouse
Study: GSE140633
Set type: genes differentially expressed between conditions of a GEO RNA-seq study

Up-regulated or higher (250):
Mras, GM21967, Dstn, Arhgef25, Ifih1, Tmsb4x, Zfp607a, Prelid2, Eif5a2, Nnmt, Net1, Zfp940, Pakap, Rgma, Trdc, Dip2a, Erich1, C130074G19Rik, Dgkz, Ifit3, Lars2, Ctbs, Itga6, Gm10163, Adgrl2,
Art5, Bbs9, Olfml2a, Ccnd3, Pym1, 4930431P19Rik, Npr1, Olfm1, Cramp1, Plekha4, Chst15, Rrbp1, Elk3, Gm15387, Afap1l1, Ackr2, Neil1, Fbl-ps2, Gm12411, Patz1, Hoxa9, Rnf144a, Incenp, Tmco6, Peli3,
Efemp2, Fancb, Pld2, Ier2, Gdf10, Hmgb2, H3c14, Cacng1, Smtnl2, Cavin2, Akna, Pde1c, Fgd5, Myo1e, Myo1d, Ky, Cd93, Kitl, Armcx6, Prdm16, Icam2, Prrg1, Zfp362, Rab34, Pcif1,
Itm2a, Adap2, Prkab1, Numb, Wdhd1, Dact3, Plpp6, Galnt18, Dpysl3, Ces2g, Gm13123, Gm1866, Pparg, Snrpa, CH25-588N10.2, Os9, Tnfrsf21, Paqr7, Trim13, Zswim5, Nrp2, Fam240a, Dpm3, Prickle1, Rtp4,
Crtap, Foxp2, Atat1, Tbl2, Slc7a7, Dhodh, Cavin1, Cdr2l, Gm9797, Peli1, Ighmbp2, Gng10, Sgce, Gm8113, Bcl9, Gvin-ps4, Slc50a1, Fam184b, Gm15459, Mypop, Lamb2, Aph1b, Gm6210, Brat1, Apoe,
Trim30a, S1pr2, Retnla, Pear1, Gm6560, Jarid2, Hba-a1, Hmgcs2, Ercc2, Pycr1, Gm10481, Egr2, Gm42855, Atl3, Hdac7, Galk1, Gm904, Mmp28, Fryl, Atf7ip, Tgfb2, Calcrl, Sfrp5, Nemp1, Zbtb42,
D630003M21Rik, Dtx3, Tjp1, Arrb1, Vgll4, Ccn1, Stra6, Kctd12, Tjp2, Tmppe, Pmf1, Tmem63a, Myl1, Erg, Tstd2, A930018P22Rik, GM21750, Myl6, Amph, Tigd4, Sparcl1, Tsc22d4, Ushbp1, Mov10, Lgi2,
Pip5k1c, Lgals4, Vtn, Cfap20, Ess2, Tmem158, Pdia4, Ube2l6, Cd274, 4833420G17Rik, Cd200, Hjurp, Snn, Sdc3, Stc2, A430033K04Rik, Lypd6, Hdac9, Arl16, Dcun1d4, Gm10052, Marchf9, Kif1a, Pltp, Ubald1,
Gm21092, Arhgef15, Akr1c14, Ier5l, Lrrfip1, GM20388, Slc36a4, Cc2d2a, Atp2b2, Cdh5, Tanc2, Rhbdl1, Actb, Jam2, Fam217b, Alg3, Mvd, Rps2-ps10, Hemk2, Ehd2, Tmem98, Ptpn14, Cyp4b1, Tbx2, Ssbp3,
Ip6k1, Ppia, Ptprs, Gm10232, Erdr1x, Armc9, Arhgap32, Trp53i11, Dll4, Irf5, Rhebl1, Zdhhc12, Clmb, Nphp3, Cecr2, 1500011B03Rik, Lancl1, Emp2, Amigo3, Maml2, Aqp4, F3, Trim47, Gm4045, Septin6

Down-regulated or lower (250):
1110059G10Rik, 1810009A15Rik, 1810024B03Rik, 2310011J03Rik, 6820431F20Rik, Abcb6, Abcb7, Abhd5, Abhd6, Ablim2, Actr3b, Adck1, Adcy2, Agpat5, Ahcyl2, Akirin1, Alyref, Aph1a, Arhgap26, Armc1, Asb10, AU019823, B3galnt2, Bach1, Baz1a,
BC048679, Bdh1, Bmi1, Brix1, Brpf3, Cab39, Ccdc106, Ccdc28a, Ccdc71l, Ccnc, Ccz1, Cdc14a, Cdc37l1, Cds1, Cert1, Chd9, Chrac1, Cib1, Cisd2, Cldnd1, Cnep1r1, Cnga3, Commd4, Cpsf2, Creld2,
Cst6, Cth, Dcaf10, Ddah1, Ddhd2, Ddx19b, Def8, Dennd4a, Dgat2, Dnajc15, Dnajc21, Dynlt1a, E2f6, Ece2, Eif4e, Eif4g2, Entpd4b, Erp29, Exoc3, F13a1, Fam177a, Fam228b, Fcf1, Fgd4, Fgf1,
Fgfr3, Fhip1a, Gabpa, Galnt2, Gbp6, Gde1, Gen1, Glcci1, Gm10036, Gm10233, Gm10297, Gm10762, Gm11407, Gm14388, Gm14418, GM20503, Gm38356, Gm43110, Gm43498, Gm44965, Gm4575, Gm5436, Gm5829, Gm6483, Gm9843,
Gnpat, Gpat4, Grk5, Gtf3a, H4c12, Hexa, Hnrnpll, Il15ra, Inpp4a, Ip6k3, Iqcg, Iqgap2, Itgb2, Kifbp, Klk10, Lamtor3, Lcmt2, Lemd3, Llph-ps2, Lpin3, Lrrc39, Lypla1, Bap1, Map4k4, Mccc1,
Mef2a, Mettl21e, Mgst3, Micall1, Mlph, Mtarc1, Mtfp1, Myzap, Nampt, Niban1, Nqo2, Nrep, Nsdhl, Nus1, Ocel1, Osbpl1a, Osbpl6, Oxsr1, Pagr1a, Paics, Paxip1, Pcnx2, Pgap6, Phf14, Phospho1,
Phospho2, Pim2, Pirb, Pkdrej, Plrg1, Pm20d2, Poln, Polq, Pon2, Ppa1, Ppm1e, Prune2, Psma4, Psme4, Pstpip2, Ptbp2, Ptges3-ps, Ptgr2, Ptpn11, Rab30, Rab3ip, Ralgapa2, Rasl10b, Rbx1-ps, Rev3l,
Rpa1, Rpl17-ps8, Rps6kl1, Rtf1, Rwdd2b, S100a1, Sanbr, Selenoi, Selenok-ps8, Senp2, Setd7, Sh2d4a, Shld2, Siah1a, Slc15a2, Slc2a1, Slc2a4, Slc35a2, Slc4a4, Slc60a2c, Slc9a6, Sms-ps, Smug1, Snx10, Spi1,
Sptssa, Srebf1, Srfbp1, Srp54a, Srrm4, Ssx2ip, Stab2, Stk24, Taf13, Tars3, Tdg, Tdp2, Tdrd3, Tefm, Thpo, Tmem181b-ps, Tmem263, Tmf1, Togaram2, Tom1l1, Tomm22, Trex1, Trip11, Trmt10a, Trp53inp2,
Tsr1, Tstd3, Txndc9, Tzmp1, Ube2q2, Ublcp1, Ubxn6, Uck2, Usp16, Usp34, Usp38, Vldlr, Vps36, Vrk2, Wdr62, Xrn1, Yrdc, Zbtb10, Zfp276, Zfp639, Zfp944, Zfp992, Zmpste24, Znhit3, Zzz3
